Organism: Rattus norvegicus
Source: Enrichr library DrugMatrix
Set type: genes differentially expressed in rat or human cells and tissues after a compound
Resource: https://ntp.niehs.nih.gov/drugmatrix/

Up-regulated or higher (317):
Rbbp7, Ccl6, Fbxo9, Tmem97, Smagp, Fgb, Hao2, Retsat, Cops4, Nrep, Med21, Zfp260, Slc38a4, Sdc2, HSD3B, Lypla1, Fam193b, Rpsa, Serping1, G6pc1, Khk, Rps17, Glp1r, Mrps7, Exosc4,
Nr1h4, Vmp1, Ephx2, Atp5f1a, Ndufb8, Crem, Klf9, Ube2b, Anapc2, Ugt2b15, Alkbh3, Ghr, Eif5, Psme4, Ankrd13c, Cpt1a, Tmem256, Timm10, Acy1, Amacr, Slc39a8, Psmb10, Creg1, Msrb1, Lias,
Nap1l4, Psma5, Naxd, Enc1, Vtn, Tmem150a, Apoa5, Kat2b, Rbp1, Use1, Pc, Cdh17, Mcee, Pccb, Hacl1, Esd, Psmc2, Auh, Cmtr1, Zdhhc16, Gamt, Tmem248, Ttc1, Grpel1, Ppie,
Baat, Nubp1, Acat1, Gnmt, Selenof, Slc22a18, Grhpr, Tst, Rarres2, Ldhd, Atp5f1d, Mat2b, Tollip, Fabp1, Cyp2a2, Nit2, Rab11a, Gcgr, Wbp1l, Zfp707l1, Ugdh, Rnaset2, Pgcka1, LOC679725, Akr7a3,
Rpl32, Nfe2l2, Puf60, Decr1, Depp1, Serpina3n, Fcgrt, Ahcy, Abhd2, Cdo1, Mrpl32, Sdhb, Ubl3, Naxe, Yipf1, Mrps25, Ltap1, SULT1C1, C1s, Chka, Mrpl43, Inmt, Pdia5, Cmbl, Ntmt1,
Pah, Tsku, Rtcb, Scp2, Tmem11, Ccdc80, Sar1b, Psme1, Asgr1, Ppp1ca, Pdcd2, Mgat4b, Cope, Pfdn5, Fetub, Ugp2, Lipc, F10, Erlin1, Papss2, Ndufv2, Hsd17b10, Tfam, Cyp3a23-3a1, Hspa8,
Ctsh, Amfr, Akr1a1, Ftcd, Apoe, Tmem208, Mrpl9, Acaa2, Azgp1, Chmp5, Rpl6, Tmub1, Cib1, Kmo, Rcl1, Gck, Cyp2c11, Mrps33, Abcc2, Man1a1, Trappc6a, Tmem205, Tbca, Ndufb10, Isca2,
Slc66a2, Cfi, Ttn, Hrg, Ip6k1, Psmb3, Pmpca, Mpc1, Lamtor2, Park7, RGD1565157, Idi1, Serpina3m, Cxcl12, Nr0b2, Cbr4, Mrpl16, Rexo2, Cnot8, Hif1a, UGT1A6, Nme2, Mrpl41, Ang, Atp5f1c,
Mrpl14, Mrps23, Bcas2, Stac3, Tmem176a, H2az2, Lamp2, Adra2b, Ube2l6, Mrps35, Pxmp4, Dnase1l3, Samm50, Anapc11, Proc, Sult1e1, Atg12, Itih4, Oas1k, Araf, Emc10, Clec4f, Pop5, Lrp1, Rbis,
Fkbp11, Prdx4, Kctd6, Cpq, Egfr, Plekhf1, Dnpep, C5h1orf50, Psmb4, Cib2, Echdc2, Pbld1, Rps20, Pxmp2, Rida, Dcxr, Kptn, Emc3, Sds, Rab17, Atp5mf, Serpina3c, Plekhb1, Acox3, Sdf2l1,
Popdc2, Cyp3a18, Thtpa, Pdk1, Dgcr6, Bckdhb, Pacc1, Ctsf, Gch1, Cops9, Cdc50a, Cox7b, Hsd3b7, Diaph1, Tmem14c, Urod, Slco2b1, C5h1orf210, Selenow, Selenoh, Tmlhe, Pkdcc, Txndc15, Glrx3, Acads,
Cyp8b1, Etfb, C2, Abcb11, Masp2, Enpp2, Rpl10, Hemgn, Atp5mc1, Gbe1, Uqcc2, Adtrp, Cyp51, Col2a1, Rbks, Upb1, Ppa1, Map2k5, Dnd1, Alad, Psmb7, Ran, Mpnd, Serpina10, Selenbp1,
Asgr2, Nlgn2, Dusp11, Clic2, Hadh, Pitpnb, Glod5, Slc37a4, Suclg1, Vdac3, Gsta3, Cd302, Psmd13, Cyp2e1, Acadl, Gckr, Acp3

Down-regulated or lower (283):
Abcc6, Abhd14b, Abtb2, Acly, Acox1, Acsl1, Acsl3, Acsl4, Acta2, Adh1c, Adhfe1, Adi1, Agl, Akap4, Akr1c14, Akr1d1, Alb, Aldh3a2, Apcs, Apoa1, Apoa2, Apoc1, Aqp5, Arf4, Arhgef28,
Tat, Atp5mc2, Atp5mc3, Atp5pb, Atp5po, Atp6ap2, Avpr1a, Banf1, Bcap31, Bri3, Bzw1, C17h6orf62-ps1, C1qbp, C1qc, C3, C4bpa, C4bpb, C9, Ca3, Calm2, Canx, Ccdc47, Ccdc59, Cd14, Cd1d1,
Cdc42, Ceacam1, Cept1, CES5, Cfl1, Cideb, Clk4, Clp1, Clpx, Cmc1, Coa5, Comt, Cox5a, Cp, Cpn1, Creld2, Crot, Ctsc, Ctss, Cyb5a, Cycs, Cyp1a2, Cyp2c22, Cyp7a1, Dapk1,
Ddx27, Ddx6, Dgat2, Dio1, Uox, Dpyd, Dusp2, Dusp7, Dynll1, Echs1, Eci3, Ehhadh, Eif4g2, Faap24, Fabp7, Fads1, Fah, Fahd1, Fasn, Fh, Fmo5, Fndc3b, Fst, G0s2, G3bp2,
Gadd45a, Gc, Gclc, Gda, Gdi2, Ghdc, Gk, Gldc, Glul, Gne, Gsta2, Gstm1, Hacd2, Hadhb, Hand1, Hmga2, Hmgn1, Hnrnpk, Hnrnpm, Hpn, Hprt1, Hsbp1, Hsd17b12, Hspe1, Ibsp,
Immt, Inhbe, Inpp5b, Ipo7, Itih3, Itpa, Ivd, Jade1, Kcna2, Kdelr2, Pnp, Lage3, Lamtor1, Lcat, Ldha, Ldhal1, LOC498277, LOC685548, Mal2, Manf, Marveld1, Mdh2, Mgst1, Mif, Mrfap1,
Mrpl17, Mrpl18, Mrps12, Mrps24, Mrps5, Msmo1, Mst1, Mtarc1, Mtarc2, Mtch2, Ndufa5, Ndufaf8, Ndufb11, Ndufb5, Npm1, Nptxr, Nsdhl, Orm1, Osbpl9, Otc, P4hb, Pabir1, Pck1, Pdia3, Pdia4,
Pecr, Perp, Pgam1, Pgrmc1, Pigr, Pklr, Plbd2, Pole4, Polr2i, Pon1, Pon2, Ppif, Ppp2r1b, Ppp4r3a, Prdx1, Prdx2, Prelid1, Prodh2, Prph, Psma1, Psma4, Psma6, Psmd11, Psmg1, Pts,
Rack1, Rad23b, RGD1561181, RGD1564906, RGD1565889, Rheb, Rnase4, Rnasek, Rpl10a, Rpl12, Rpl23, Rps10, Rps11, Rps19, Rps3a, Rps6, Rps8, Rraga, Rrp7a, RT1-Da, Sc5d, Sec11a, Sec22b, Selenop, Sephs2,
Serpind1, Sert1, Sf3b2, Shmt2, Slc10a1, Slc16a1, Slc25a25, Slc27a2, Slc2a2, Slc6a13, Slco1a1, Slpi, Smad5, Smim14, Smpd1, Snrpel1, Snx3, Sparc, Spcs3, Spp2, Sptbn1, Srd5a1, Srm, Srsf5, Ssna1,
St3gal6, Stat3, Stmp1, Sult1a1, Sult2a1, Sumo3, Swi5, Tacr1, Tcp1, Tfrc, Thada, Timm23, Timm8a1, Tln2, Tm4sf4, Tmed10, Tmed2, Tmed9, Tmem126a, Tnfsf12, Tprg1l, Tpt1, Tram1, Tsc22d1, Tubb4b,
Tubb5, Txnip, Ubqln1, Uqcrc2, Urah, Uso1, Wbp2, Zfp36l1

Gene set: Streptozotocin-138 mg/kg in Saline-Rat-Liver-1d
